# Cloxacillin (sodium)_C32

Organism: Homo sapiens
Source: Harmonizome dataset Tahoe Therapeutics Tahoe 100M Perturbation Atlas
Set type: drug perturbation
Association: gene-drug perturbation associations by differential expression of gene following drug perturbation
Measurement: gene expression by RNA-seq

Cloxacillin (sodium) perturbation in C32 cell line (Tahoe Therapeutics)

Increased expression (100):
CD109, IFRD1, MAGI2, NAMPT, TIMP3, GPC6, ESYT2, SLC5A3, HSP90B1, CALU, ITPR1, KDM3A, FMNL2, IGFBP3, HSPA5, PDIA4, TBC1D22A, NEDD4L, BACE2, POLR2A, ABL2, PTTG1IP, ERO1A, UBR5, JUN,
ZYX, RUNX1, INPP4B, GOLGA4, CANX, MYO1E, PLA2G4A, HSP90AB1, HIVEP2, KIRREL1, TFRC, PPME1, EFR3B, PRELID2, RASA3, PRKRIP1, AKAP12, POM121, MEF2A, IL1RAP, ARFGEF3, PITPNC1, COG5, P4HA1, FOS,
HOOK2, PTGS2, ERRFI1, COPA, TPR, BHLHE40, PPFIA4, IGFBP5, VGF, IVNS1ABP, P4HA2, PDK3, PPP1R15A, ADM, EGLN1, CTTNBP2, WSB1, SCFD2, MMAB, NPM1, AGAP1, RGS2, PFKFB4, BNIP3, ZMYND8,
NPR2, HDAC9, STAT3, USP37, ST3GAL6, PTPRM, MRTFA, CUL3, RYBP, VCL, RABGEF1, GLS2, SLC2A3, RAB5A, PDE10A, SSBP2, ITGB8, PJA2, RNMT, CDC73, NBAS, SEC31A, SPSB1, FLNB, ASAP1

Decreased expression (100):
- GAPDH (glyceraldehyde-3-phosphate dehydrogenase)
- VIM (vimentin)
- SERPINE2 (serpin family E member 2)
- MT2A (metallothionein 2A)
- NUCKS1 (nuclear casein kinase and cyclin dependent kinase substrate 1)
- TMSB10 (thymosin beta 10)
- FN1 (fibronectin 1)
- S100A6 (S100 calcium binding protein A6)
- TAGLN2 (transgelin 2)
- PABPC1 (poly(A) binding protein cytoplasmic 1)
- HLA-B (major histocompatibility complex, class I, B)
- DCT (dopachrome tautomerase)
- POTEF (POTE ankyrin domain family member F)
- IFI16 (interferon gamma inducible protein 16)
- IMMP2L (inner mitochondrial membrane peptidase subunit 2)
- ARPC1B (actin related protein 2/3 complex subunit 1B)
- MKLN1 (muskelin 1)
- KMT2E (lysine methyltransferase 2E (inactive))
- RPS19 (ribosomal protein S19)
- CENPF (centromere protein F)
- GNAS (GNAS complex locus)
- GDF15 (growth differentiation factor 15)
- ACTG1 (actin gamma 1)
- IFI6 (interferon alpha inducible protein 6)
- SERPINA3 (serpin family A member 3)
- MT1X (metallothionein 1X)
- RBPJ (recombination signal binding protein for immunoglobulin kappa J region)
- CD74 (CD74 molecule)
- SRPK2 (SRSF protein kinase 2)
- RPLP2 (ribosomal protein lateral stalk subunit P2)
- PHLDA1 (pleckstrin homology like domain family A member 1)
- SPARC (secreted protein acidic and cysteine rich)
- PKM (pyruvate kinase M1/2)
- PFN1 (profilin 1)
- FTL (ferritin light chain)
- IFITM1 (interferon induced transmembrane protein 1)
- PHC2 (polyhomeotic homolog 2)
- PTMA (prothymosin alpha)
- RPL37A (ribosomal protein L37a)
- RPL35A (ribosomal protein L35a)
- IFITM3 (interferon induced transmembrane protein 3)
- MTPN (myotrophin)
- ZBTB20 (zinc finger and BTB domain containing 20)
- NAV1 (neuron navigator 1)
- CYB5R3 (cytochrome b5 reductase 3)
- RPS8 (ribosomal protein S8)
- RPLP1 (ribosomal protein lateral stalk subunit P1)
- LGALS1 (galectin 1)
- HMGA1 (high mobility group AT-hook 1)
- S100A10 (S100 calcium binding protein A10)
- TPI1 (triosephosphate isomerase 1)
- AHR (aryl hydrocarbon receptor)
- NDRG1 (N-myc downstream regulated 1)
- PTPN12 (protein tyrosine phosphatase non-receptor type 12)
- PDE4D (phosphodiesterase 4D)
- RPL36 (ribosomal protein L36)
- CD63 (CD63 molecule)
- FRMD4A (FERM domain containing 4A)
- NFAT5 (nuclear factor of activated T cells 5)
- TOP2A (DNA topoisomerase II alpha)
- MAP4K4 (mitogen-activated protein kinase kinase kinase kinase 4)
- SEM1 (SEM1 26S proteasome subunit)
- MARCKS (myristoylated alanine rich protein kinase C substrate)
- ICAM1 (intercellular adhesion molecule 1)
- ATP2B4 (ATPase plasma membrane Ca2+ transporting 4)
- RNF145 (ring finger protein 145)
- HSPB1 (heat shock protein family B (small) member 1)
- RPLP0 (ribosomal protein lateral stalk subunit P0)
- B2M (beta-2-microglobulin)
- DUSP6 (dual specificity phosphatase 6)
- RPL19 (ribosomal protein L19)
- EIF2AK2 (eukaryotic translation initiation factor 2 alpha kinase 2)
- IGFBP7 (insulin like growth factor binding protein 7)
- ANKRD28 (ankyrin repeat domain 28)
- DIAPH3 (diaphanous related formin 3)
- CPEB2 (cytoplasmic polyadenylation element binding protein 2)
- SOX5 (SRY-box transcription factor 5)
- RPS12 (ribosomal protein S12)
- RPS23 (ribosomal protein S23)
- TPT1 (tumor protein, translationally-controlled 1)
- SMC4 (structural maintenance of chromosomes 4)
- EGR1 (early growth response 1)
- HLA-DRA (major histocompatibility complex, class II, DR alpha)
- ARL6IP1 (ARL6 interacting reticulophagy regulator 1)
- MBNL2 (muscleblind like splicing regulator 2)
- LY6E (lymphocyte antigen 6 family member E)
- RPS13 (ribosomal protein S13)
- TAX1BP1 (Tax1 binding protein 1)
- ATP5F1E (ATP synthase F1 subunit epsilon)
- DCBLD2 (discoidin, CUB and LCCL domain containing 2)
- NPC1 (NPC intracellular cholesterol transporter 1)
- EGLN3 (egl-9 family hypoxia inducible factor 3)
- HMCN1 (hemicentin 1)
- RPS6 (ribosomal protein S6)
- RPS14 (ribosomal protein S14)
- S100A9 (S100 calcium binding protein A9)
- ASPM (assembly factor for spindle microtubules)
- NHSL1 (NHS like 1)
- NCAPG2 (non-SMC condensin II complex subunit G2)
- UBE2H (ubiquitin conjugating enzyme E2 H)
